Gene set: Satb1 OE mouse GSE17490 sample 2218
Species: Mus musculus
Database: Enrichr library Gene Perturbations from GEO
Study: GSE17490
Set type: genes differentially expressed after knockdown, knockout, mutation or overexpression of the named gene
Resource: http://www.ncbi.nlm.nih.gov/geo/

Up-regulated or higher (268):
1600029O15Rik, 1700001J11Rik, 1700048O20Rik, 1700066M21Rik, 2310007H11Rik, 4921517D22Rik, 5930403N24Rik, 8030474K03Rik, 9330175E14Rik, A530040E14Rik, A930005H10Rik, Abo, Acnat1, Adcy4, Adcy8, Adgrl2, Agr2, Angpt1, Anxa3, Ap5b1, Aqp12, Arhgef12, Dok1, Asprv1, Barhl2,
BC080695, BC094916, Bdkrb2, Bglap3, Bpifa6, Bpifb9b, Btg4, Ca13, Cadm3, Ccdc158, Ccdc190, Cd209c, Cd48, Ces1a, Ces2c, Cfap45, Cfap90, Cldn14, Cldn17, Cldn2, Cma2, Cox6a2, Cpxm1, Crxos, Gip,
Ctla2b, Cxcr3, Cyp2c65, Cyp2d40, Cyth4, Dmrt1, Dmrtc2, Dntt, Eci3, Edn2, Eif1ad6, Ermp1, F420014N23Rik, F730021E23Rik, F830115B05Rik, Fabp3, Fbxl22, Fmo5, Folr2, Frmd5, Fsip2, Fzd7, Gabrr2, Galr1, Gfral,
Ghdc, Gltpd2, Gm10548, GM10850, Gm12888, Gm14207, Gm1971, Gm4553, Gm4983, Gm5174, Gm5577, Gm6653, Gpihbp1, Gpr132, Gpr55, Gpx2, Gpx6, Gsdmc2, Gvin2, Hoxd3os1, Ifi208, Ifi209, Ifi27l2a, Ifnab, Ifnb1,
Ifnl3, Igkv8-19, Igsf5, Jhy, Kcnj14, Kctd7, Kitl, Krtap1-4, Krtap12-23, Krtap31-2, Krtap5-2, Krtap9-20, Laptm4b, Lce1h, Lce3a, Lce6a, LOC100038422, LOC171588, LOC433053, Lonrf2, Ly6i, Mela, Mir185, Mir218-2, Mir31,
Mir423, Mir543, Mir672, Mir688, Mrgpra7, Mag, Myh4, Naaladl2, Nes, Nhsl1, Nlrp1c-ps, Nqo1, Oas1b, Obp1a, Ociad2, OLFR43, Opn3, Opn4, Or10a3b, Or10ag54, Or10d4b, Or10p1, Or10v9, Or11h4, Or11j4,
Or13a1, Or14a256, Or1o11, Or1o2, Or2a14, Or2ag18, Or2n1, Or2y7, Or4b1c, Or4c11, Or4k39, Or51a24, Or51ab3, Or51ag1, Or51q1c, Or52a24, Or52e3, Or52r1c, Or52s6, Or5al1, Or5an10, Or5an9, Or5b117, Or5b124, Or5m11,
Or5t15, Or5w19, Or6c213, Or7a42, Or7d10, Or7d11, Or7e168, Or8b42, Or8c10, Or8g32, Pabpc4l, Pate5, Pde3a, Pdx1, Pex12, Pick1, PIH1D3, Pim1, Pipox, Plekho2, Pllp, Pnma1, Pou2af1, Ppp3r2, Prdm13,
Prelp, Prl3b1, Prss51, Psg27, Pxdc1, Rab44, Rapgefl1, Rdh1, Rdh16, Retnlb, Rhd, Rnf212, Rnf7, Rnu2-10, Rps27rt, Satb1, Sbpl, Scgb2b24, Scgb2b27, Sdc4, Semg1, Semp2l2b, Senp8, Sh2d1b2, Six6,
Skint8, Slc10a1, Slc29a1, Slc2a6, Slc35d3, Snord115, Snord116, Snord15b, Sp110, Speer4b, Speer8-ps1, Stat5a, Ston1, Sult2a3, Suox, Taar5, Tas2r139, Tex35, Timd2, Tlr11, Tmem198, Tmem72, Top1mt, Trim50, Trim72,
Trmt5, Usp17ld, Vmn1r172, Vmn1r201, Vmn1r211, Vmn1r35, Vmn1r54, Vmn2r110, Vmn2r56, Vmn2r6, Vmn2r71, Vmn2r93, Vnn1, Wfdc9, Zfp746, Zfp764l1, Zfp81, Znrf4

Down-regulated or lower (332):
Sall1, G2e3, Stc2, Polr2j, Vmn2r129, Gm2a, 2410024N13Rik, Rdh18-ps, Mgarp, Ereg, Or8g22, Ceacam10, Bnip3, Trgv6, Krabd5, Vmn2r99, Ly75, Sms, Glul, Or5l13, Plekha2, Cklf, Igk-V1, Ric8b, Or7c70,
Pim2, Serpina1c, Gfod2, Pgk2, Phf11a, Zfp600, Pfkl, Tfpi, Or2l13, Pde4d, Fundc2b, Or14c40, Vxn, Bmp2k, Inmt, Or10a49, Egln1, Cfap69, Rcor2, Sprr2b, Ldha, Ppp2r5b, Zfp248, Slc7a9, Prl7a1,
Rigi, Cd209f, Ubtd2, Mir382, A2m, Or5w1, 9430053O09Rik, H2-M10.3, Cibar1, Vmn2r22, Sh3gl2, Or4f59, Igbp1b, Pdp2, Nr5a2, Or5p61, Pcyt1b, Zfp268, Igfbp2, Pls3, Dsg1c, Sult1c1, Or5h25, Bbs10, Hmces,
Or5m9b, Mir184, Prb1b, Adgrf2, Hottip, Lypd8l, Rcn1, Plscr1l1, Zfp971, Nr0b1, Myh15, V165-D-J-C mu, BC049702, Zfp819, Lrrc10, Tspyl1, Chil6, Kdm3a, Pkp2, Trim13, Prmt8, Lipo1, Mrgpra9, Adamts6, Krtap9-22,
Zfp345, Svs4, Vmn2r27, Or8g51, Zcchc12, Cbr3, Cyp11a1, Ccng2, Dlgap2, Mad2l1bp, Eif2ak2, Mpc1, Dpysl2, Taar7e, Sod2, H2ac4, Lefty1, Or7e169, Or5p50, Or4k15b, Or4c52, Prl, Or2ag20, Pla2g1b, Mir302b,
Or6c66, Sema4f, Lyz1, Ube2j2, Obox7, Cyyr1, Gm14496, Defb15, Mix23, Xrcc4, Zfp607a, Or8k40, Rasl2-9, Mup6, Cyp2c29, Aadacl4, Kcnj4, Styxl2, Plppr4, Or10q3, Scd1, Or51q1, Cfp, OLFR64, Or6k8,
Ripply1, Kif23, Meig1, Or2ag16, 4933416I08Rik, Prl2c5, Adm, Tpi1, Or8k32, Scd2, Mir216b, Ier5, Ighv1-53, Jam2, Zfp617, Or7g31, Trh, Egfem1, Or4f47, Or11g26, Slc6a1, Dnmt3l, Map7d3, Lox, Vmn1r174,
Saxo1, Klk1b16, Zfp980, Rgs9bp, Or5p70, H2-M10.4, C030005K15Rik, Saa4, Krtap6-3, Cables2, Wfdc6a, Or5b109, Or5p68, Or5b21, Samtor, Adam26a, Or4b12, D5Ertd579e, Egln3, Gpc3, Tet2, Gm5592, Lpar4, Hapln3, Raph1,
Mir434, Gm20557, Tdo2, Or8g36, Alyref2, Rasgrp3, Meiob, Or4a68, Tmem123, Srrd, Rpp25, Frat1, Psme2, Ces3b, Aldh1a7, Aph1c, Pfkfb3, LOC637260, Slc35a3, Nsun6, Mucl2, Rest, Ankk1, Or6c1b, Ccnd2,
Trpv1, Or10al5, Or12e13, Mir690, Gm13570, 4930433I11Rik, Dll1, Svs3a, Pfkp, Or2t43, Calhm4, Foxp1, Vmn1r82, Ficd, Zcchc10, Myrf, 6030498E09Rik, Ero1a, Cerkl, Slc22a27, Krt19, Rps19, Vmn2r112, Slc28a1, Dpy19l2,
Hk2, Or6c3b, BC005561, Zfp931, Psg22, BC023105, Pgk1, Vmn2r74, Sat2, B230307C23Rik, Slc46a2, Mucl3, Acp6, Stx16, Snord37, Klf4, Zic5, Anp32-ps, Elmod1, Ankrd37, Dnajb9, Upp1, P4ha1, Alkbh6, Stmn2,
Or5b116, Lhpp, Snapc1, Coxfa4l2, Vmn2r66, Zic2, Zfp982, Ggh, Fam171b, Fbxl17, H2-M10.6, Magea13, Thrb, Magi2, Zfp616, Ly6e, Ier3, Or1j1, Prelid2, Reg1, Fam162a, Eid2, Slc16a3, Or8d2, Ift70b,
Ddit4, Bhlhe40, Klra19, Mov10, Sh3yl1, Or5t5, Zfp934, Myl1, Gjc3, Khdc1a, Lrrd1, Zbtb49, Pilrb2, Naf1, Zfp229, Or14j10, Or14j2, Or52s1b, Uqcc6, Arhgap29, Mgst3, Ppt2, V1ra8, Ndrg1, H4c11,
Olfr197, Snap29, Pgm2, Mks1, Vmn1r52, H1f0, 3110021A11Rik
